# TMBIM1

Organism: Homo sapiens
Source: CM4AI KOLF21J CRISPRi Gene Perturbation Atlas, Harmonizome

Up-regulated genes (256):
NRIP2, CERS3, TPRKB, DDR1, LBHD1, ZG16, HES3, DLX3, CNTN4, LGALS2, BAIAP3, MFSD11, CSDC2, SCGB3A2, MYOZ2, SCG3, ARL8A, NAPSA, EXOC5, GLOD5, MS4A14, F5, KIAA2012, ECHDC1, CDA,
PTTG2, BHLHA9, DNAAF19, PLAAT4, UROC1, CBFA2T3, ATG4D, INTS14, CD226, KLF1, ATXN7L2, PRICKLE4, WDR11, HMGCL, DAW1, TSPAN1, LRRIQ3, DNAI2, CAPN11, FGGY, CYS1, H3-5, CST1, USH1G, LMX1B,
NANOS3, PPM1K, OR5V1, CCNO, THPO, ATRX, OR2A1, OR10A4, CIDEA, RGN, LMX1A, TLCD3A, RETNLB, ADAP1, OR52N1, FRAS1, KIAA1143, MYADML2, ASB17, SHE, CAP1, C11orf16, SYNC, COL19A1, PCDHAC2,
RGR, CX3CR1, SUSD3, CLDN5, TREML1, KHDC3L, DRD2, MAP6D1, SERTM2, WDFY4, MED4, NUDT16, TSHB, GCSAM, TPT1, SUDS3, NLRP14, MAPK11, TMEM107, CHRNG, OPRM1, GGN, LRRC53, TAS2R60, PRSS33,
MZB1, ANKRD53, CHCT1, ISLR2, THSD1, GALR3, HNF1B, GPR26, TADA2A, CRH, TMEM45B, GMCL1, UBA3, PAF1, HTD2, PKD1L3, ZNF610, HRH1, SPATA31H1, LY6G6C, CA9, CDH5, FOXE3, WFDC11, HPGDS,
CYP46A1, CCT2, SAP30BP, CIMIP7, PODN, AKAP8, ANKRD33B, KLHL38, YJU2B, CCDC73, ITPKA, CHRNB2, NLRP5, TMEM238L, SPATA13, LHX1, CABCOCO1, ANKRD61, CADPS, OLIG3, CARD11, ADGRG7, ABCG5, IDO2, SLC7A9,
REG1A, SNX20, GMIP, UPK3A, PHACTR3, EGR2, TMPRSS15, SNX30, CD109, NKAIN2, CHRD, TMEM250, FRG2C, SPDYE9, SLC30A2, PABPC1L2A, GPR35, TLR1, JAKMIP1, ZNF804A, CTSF, NLRP3, ECM1, OR10AG1, PPBP,
MVD, IGFL3, CES4A, TMIGD1, PRPF18, LYZL4, VAMP7, DNAH12, CCN6, CD34, SDR9C7, TNR, IL27RA, FAM240B, NPC2, KISS1, NPFF, KCNA3, TREH, ESR1, POTEJ, RHOBTB2, BSPRY, OTULIN, RNPEPL1,
AKR7L, LGALS4, NDP, H2BC3, NCOA3, NOTCH2NLB, TNFRSF17, NMBR, ALOXE3, C1QTNF9, TGM1, CD28, ATP10B, LRRN4, MYL3, RORA, RSPH10B, LYVE1, MZF1, YTHDF1, ZNF831, SPINT4, CCDC17, TAS2R1, LRATD1,
IZUMO1, SEC14L3, C1orf53, TTC24, DNAH2, FIBIN, SCGN, C9orf43, MST1R, PIK3C2G, CCDC38, SPTBN5, HFE, CFHR3, ZG16B, TMEM207, DAP, KLLN, CARS2, ADTRP, GLUD2, COMP, KIF19, BBS7, DUS1L,
ZBTB14, EFCAB3, OR51I2, F8, FAT3, SPATA31E1
